HhAntag
Homo sapiens, Enrichr library Proteomics Drug Atlas 2023

Set type: proteins whose abundance changes after treatment with a compound
Resource: https://www.nature.com/articles/s41587-022-01539-0

Up-regulated or higher (145):
ZFP36L1 STX1A ZNF445 ZBED5 MAFG SERPINE1 LRP11 PLAU TMEM184C FOSB SNUPN ITGA2 SYTL3 GPAT3 MACC1 ITGB4 STEAP1 ZNF275 FOSL1 PDLIM7 ABHD18 CDK18 KLK6 FAM110C ATXN2
NIBAN1 OASL SLC67A1 SPIN4 MICAL2 TIMP1 NOS3 AMN1 TGFB1 FAAH DRC4 SLC39A7 ZNF518A BUD23 GAS6 KMT2B DMWD WSB2 RAC2 NAV3 ZDHHC6 ELFN2 DGKD KIFC3 TNFRSF6B
BDH2 LAMC2 ANKRD22 MYT1 NRP1 JUNB S100A16 SPRY4 PITPNC1 MAOB CNTRL TNS4 UQCRH CARD10 UCHL5 CTSV APLP2 OSBP2 ARHGEF2 TTLL4 PYGB CSNK1G3 RPL26 TACSTD2 SEC11C
SERPINB8 ZNF746 CYBA PLAUR CST6 RABAC1 CPA4 APEX2 LAMB3 UBE2J1 PRELID3B SEMA7A ITPKA TEN1 RXYLT1 THSD4 GOSR2 BCAR3 SERPINI1 TRMT11 AURKAIP1 SREBF1 UPP1 RBL2 IFFO2
PLEK2 SYNJ2 CHPF RAB27B ELK3 CDCA7 STARD3NL SYDE1 NFKBIL1 BBS7 RNF220 IGSF8 GNB5 MAT2A SMTN ERRFI1 JUN MLPH ANO1 LSM11 PHLDA2 RMDN2 RAET1G PLEKHA6 DUSP4
VCAN ITPRIP DCLRE1B STOML1 NOTCH3 NT5E LATS1 IRS2 SLC25A16 PXN ATG2B PYGM KSR2 ITGA3 ALAS1 OSBPL2 CNTNAP3 SATB1 SH2B3 ZC3H12A

Down-regulated or lower (146):
ABHD17C, ACAT2, ACSL6, ADGRF1, ADM, AEBP2, AJUBA, ALDH1A3, ALDH3B1, AOC1, APOBEC3G, ARG2, ARMC5, ARSK, BCL2L12, BIRC5, BMP4, BORCS7, CACNA2D2, CALM2, CCAR2, CCDC158, CCHCR1, CD59, CDC25C,
CDC42EP3, CDK6, CHKB, CHTOP, CNTLN, COMMD9, COX7A2, CPOX, CRIP2, CYB5B, CYBRD1, DHRS13, DIP2C, DOHH, ELF3, FADS1, FAM177A1, FBXL15, FBXO44, FDFT1, FKTN, FUBP1, GAB1, GLT8D1, GPRC5C,
GTSF1, GUK1, HAUS1, HEBP1, HECA, HGH1, HLA-E, HMGCR, HMGCS1, IDI1, IRGQ, KAZN, KDELR1, KHSRP, KITLG, LMO4, LSM3, MAN1A1, MICA, MID1IP1, MSMO1, MVK, NARF, NDRG2, NEBL,
NFKBIE, NOVA1, NTN1, NUP62, PAFAH1B2, PCDH1, PCSK9, PDP1, PEG10, PHPT1, PIH1D1, PIP, PIP4P2, PKHD1, PLAAT3, PLEKHA8, PLOD2, POLR3K, RAD54L, RASSF2, RBM23, RBM4B, RNASET2, RNF141, RNF4,
RPLP1, RPP25, SAMTOR, SCD, SF1, SGTA, SIRT3, SLC27A3, SLC4A11, SLC6A8, SLC9B2, SOD1, SOX4, SP1, SQLE, SREBF2, SRRD, STEAP3, STMN1, STMN2, SUV39H2, SYBU, TEC, TFDP2, TGFBR1,
TMCO6, TMEM245, TNK2, TOR4A, TPRG1L, TSKU, TYMP, UBXN7, UNC93B1, USP18, VGLL4, VWA5B2, WASHC3, YAP1, ZDHHC13, ZDHHC2, ZDHHC20, ZFAND3, ZNF407, ZNF444, ZNF808
